Set: Tetracycline (hydrochloride)_SW48
Species: Homo sapiens
Database: Harmonizome dataset Tahoe Therapeutics Tahoe 100M Perturbation Atlas
Description: Tetracycline (hydrochloride) perturbation in SW48 cell line (Tahoe Therapeutics)
Set type: drug perturbation
Association: gene-drug perturbation associations by differential expression of gene following drug perturbation
Measurement: gene expression by RNA-seq

Increased expression (100):
- CD36 (CD36 molecule (CD36 blood group))
- HSP90AA1 (heat shock protein 90 alpha family class A member 1)
- OXR1 (oxidation resistance 1)
- AREG (amphiregulin)
- PDE4B (phosphodiesterase 4B)
- FAT1 (FAT atypical cadherin 1)
- HSP90AB1 (heat shock protein 90 alpha family class B member 1)
- EREG (epiregulin)
- KITLG (KIT ligand)
- RPS12 (ribosomal protein S12)
- RAD51B (RAD51 paralog B)
- EGFR (epidermal growth factor receptor)
- PLAUR (plasminogen activator, urokinase receptor)
- NR4A2 (nuclear receptor subfamily 4 group A member 2)
- GNAT3 (G protein subunit alpha transducin 3)
- HMGB2 (high mobility group box 2)
- AXIN2 (axin 2)
- RPS2 (ribosomal protein S2)
- TOP2A (DNA topoisomerase II alpha)
- RPS3 (ribosomal protein S3)
- NEK7 (NIMA related kinase 7)
- RNF43 (ring finger protein 43)
- TGFBR2 (transforming growth factor beta receptor 2)
- MPP2 (MAGUK p55 scaffold protein 2)
- MED13L (mediator complex subunit 13L)
- ITPRID2 (ITPR interacting domain containing 2)
- MYC (MYC proto-oncogene, bHLH transcription factor)
- NAALADL2 (N-acetylated alpha-linked acidic dipeptidase like 2)
- RPL17-C18orf32 (RPL17-C18orf32 readthrough)
- FRMD5 (FERM domain containing 5)
- EVA1C (eva-1 homolog C)
- RNASEH2A (ribonuclease H2 subunit A)
- BCL2L1 (BCL2 like 1)
- TGFB2 (transforming growth factor beta 2)
- EDAR (ectodysplasin A receptor)
- CAMK1D (calcium/calmodulin dependent protein kinase ID)
- ARHGAP32 (Rho GTPase activating protein 32)
- YAP1 (Yes1 associated transcriptional regulator)
- KMT2C (lysine methyltransferase 2C)
- ENO1 (enolase 1)
- PPFIBP1 (PPFIB scaffold protein 1)
- RPS7 (ribosomal protein S7)
- YWHAZ (tyrosine 3-monooxygenase/tryptophan 5-monooxygenase activation protein zeta)
- HILPDA (hypoxia inducible lipid droplet associated)
- ARRDC3 (arrestin domain containing 3)
- DCBLD2 (discoidin, CUB and LCCL domain containing 2)
- ANXA1 (annexin A1)
- ZNRF3 (zinc and ring finger 3)
- MKI67 (marker of proliferation Ki-67)
- RPS17 (ribosomal protein S17)
- DDIT4 (DNA damage inducible transcript 4)
- SYNCRIP (synaptotagmin binding cytoplasmic RNA interacting protein)
- CENPF (centromere protein F)
- EPHA2 (EPH receptor A2)
- SLC12A2 (solute carrier family 12 member 2)
- RPLP2 (ribosomal protein lateral stalk subunit P2)
- YBX3 (Y-box binding protein 3)
- APBB2 (amyloid beta precursor protein binding family B member 2)
- RPLP0 (ribosomal protein lateral stalk subunit P0)
- NT5DC3 (5'-nucleotidase domain containing 3)
- IPO7 (importin 7)
- CEP152 (centrosomal protein 152)
- RANBP9 (RAN binding protein 9)
- DCUN1D3 (defective in cullin neddylation 1 domain containing 3)
- ARL15 (ARF like GTPase 15)
- ATXN1 (ataxin 1)
- NCEH1 (neutral cholesterol ester hydrolase 1)
- ALCAM (activated leukocyte cell adhesion molecule)
- FNDC3B (fibronectin type III domain containing 3B)
- ARL5B (ARF like GTPase 5B)
- FN1 (fibronectin 1)
- SLTM (SAFB like transcription modulator)
- TNFRSF10B (TNF receptor superfamily member 10b)
- CD46 (CD46 molecule)
- ARID2 (AT-rich interaction domain 2)
- LDHA (lactate dehydrogenase A)
- RPL36 (ribosomal protein L36)
- CPEB2 (cytoplasmic polyadenylation element binding protein 2)
- MYOF (myoferlin)
- TOP1 (DNA topoisomerase I)
- CCDC6 (coiled-coil domain containing 6)
- MXI1 (MAX interactor 1, dimerization protein)
- PTBP2 (polypyrimidine tract binding protein 2)
- RACK1 (receptor for activated C kinase 1)
- VIM (vimentin)
- BIRC3 (baculoviral IAP repeat containing 3)
- BBX (BBX high mobility group box domain containing)
- RPL18 (ribosomal protein L18)
- RPL22L1 (ribosomal protein L22 like 1)
- ANP32B (acidic nuclear phosphoprotein 32 family member B)
- SPTBN1 (spectrin beta, non-erythrocytic 1)
- TEAD1 (TEA domain transcription factor 1)
- FHIP1A (FHF complex subunit HOOK interacting protein 1A)
- MT2A (metallothionein 2A)
- DPY19L1 (dpy-19 like C-mannosyltransferase 1)
- MAP3K14 (mitogen-activated protein kinase kinase kinase 14)
- IL18 (interleukin 18)
- PSAT1 (phosphoserine aminotransferase 1)
- GPR137B (G protein-coupled receptor 137B)
- CSDE1 (cold shock domain containing E1)

Decreased expression (100):
CD55, HSPA5, ACTG1, GAPDH, GPRC5A, FRAS1, UBC, PABPC1, RCOR1, NDRG1, EEF2, IGFBP3, LAMB3, LMO7, EMP1, AHNAK, IER3, ZCCHC7, CDK13, EGR1, EIF1, CANX, RBM25, MPRIP, HMGA2,
SCD, ANXA2, KLF5, JARID2, PHLDA1, HSP90B1, MTHFD1L, NUP50, SNX9, ANKRD17, ATP5F1B, GPC5, DSCAM, TBC1D22A, NR4A1, CDC42BPB, LAMA4, RPL35A, AKAP12, HDAC2, SETD5, CMIP, S100A6, ESYT2, RPL8,
HERC4, PERP, DOCK5, COG5, MARK3, DENND1A, CUX1, KLF3, IARS1, VTI1A, PCBP2, TRAF3, KDM4C, RPS27A, GLG1, RPS6, CD9, HNRNPA1, SRGAP1, CCNI, RPL32, EXT1, RREB1, CDHR3, VPS13A,
TAOK1, XYLT1, POTEF, BIRC6, PDIA5, TAF1D, RPL34, SEC31A, RPS23, MT1X, DYRK1A, CCSER1, LOC112694756, EIF4A2, AKAP13, SQSTM1, PHF14, MKLN1, P4HB, KRT8, ASNS, FNIP1, YY1, RALGPS2, BRWD1
